GSE216043 10 V 0 CISPLATIN HUMAN
Homo sapiens, Enrichr library RummaGEO DrugPerturbations 2025

Study: GSE216043
Set type: genes differentially expressed after treatment with a drug or compound
Resource: https://rummageo.com/

Up-regulated or higher (929):
AACS, ABI2, ABI3, ABLIM1, ACCS, ACOT9, ACTA2, ADAM23, ADAMTS12, ADAMTS2, ADCY1, ADCYAP1R1, ADD2, ADGRL1, AHCYL1, AHNAK2, AIPL1, AJAP1, AK4, AKIRIN1, ALCAM, ALDH2, ALDH3A2, ALKBH3, ALPL,
ALX4, AMIGO2, ANKRD18A, ANO4, AP1M1, AP3B2, APBB1, APLNR, APOBEC3B, ARAP3, ARHGAP4, ARHGAP40, ARID3B, ARMCX2, ARMCX3, ARRDC2, ARTN, ASCL1, ASRGL1, ATP1A2, ATP1B2, ATP2A2, ATP6V1E2, AUTS2, B3GNT7,
BACE2, BARX1, BBS9, BCAS4, BCAT1, BCKDK, BCL11A, BCL2L14, BDNF, BEND4, BGN, BICD1, BLVRA, BMP7, BOK, BRSK2, BTF3L4, C11orf58, C12orf57, C14orf132, C1QTNF2, C1R, C5orf63, CA8, CACHD1,
CACNA1G, CACNA2D1, CALB1, CAMLG, CASK, CAV2, CAVIN3, CBFA2T2, CBR1, CCDC15, CCDC28B, CCL26, CCND2, CCNJ, CD177, CD200, CD24, CD44, CD81, CD82, CDA, CDC50B, CDC5L, CDC6, CDCA7L,
CDH15, CDH2, CDHR1, CDIP1, CDKL5, CDKN1C, CDPF1, CDRT4, CEACAM1, CECR2, CELF2, CERK, CERS1, CERS6, CGNL1, CHD6, CHLSN, CHST1, CHST11, CHST15, CHST6, CHST9, CIB2, CISD1, CISD3,
CKAP4, CLDN1, CLDN10, CLIP3, CLN5, CLSTN1, CLSTN2, CMKLR1, COL13A1, COL18A1, COL23A1, COL26A1, COL4A5, COL6A2, COPS3, CORIN, CORO6, COXFA4, CPE, CPT1A, CPXM1, CPXM2, CRABP1, CRABP2, CREB3L1,
CREB5, CRIPTO, CRIPTO3, CRMP1, CSDC2, CSE1L, CSF1, CSH1, CSK, CSPG4, CTBP2, CTHRC1, CTTNBP2NL, CUX2, CXADR, CXCL12, CXXC4, CYB5A, CYP1B1, CYP2R1, DBN1, DCAF12L1, DCLK1, DCP1B, DDB2,
DDHD1, DECR1, DENR, DEPTOR, DFFA, DHCR24, DHRS4, DHRS4L2, DIAPH2, DKK3, DMKN, DNAAF3, DNAH8, DNAI3, DNAJB1, DNM1L, DNMT1, DOCK3, DPH5, DPPA4, DPPA5, DPYSL2, DPYSL3, DPYSL4, DRC11,
DSCAML1, DST, DTX3, DUSP19, DUSP6, DUSP8, DUSP9, DYDC2, DZIP1L, ECI2, EDA, EDIL3, EFHD1, EFNB3, EGFLAM, EGLN3, EHD2, EIF1AX, EIF2S3, EIF3F, EIF4G3, ELFN1, ELOVL4, ELOVL5, EML1,
ENO1, ENO2, ENPP1, ENPP2, ENPP4, ENPP5, EPHA4, EPHB1, EPHB2, EPHB6, EPHX3, EPOP, EPPK1, ERC2, EREG, ERFE, ERGIC1, ERLN, ERVMER34-1, ETV5, EVC2, EXOSC9, F12, F8A1, FABP5,
FAHD2B, FAM114A1, FAM117A, FAM161A, FAM171A1, FAM174B, FAM222B, FANCD2, FBLN5, FBXO2, FBXO44, FDXR, FGF13, FGF19, FGF4, FIBCD1, FKBP1B, FLNC, FNDC4, FOSL1, FOXD1, FOXN3, FOXO3B, FRAT2, FRZB,
FSTL1, FUT2, FXYD6-FXYD2, FYN, GABARAPL1, GABBR1, GABRA5, GABRB3, GAD1, GAD2, GAL3ST3, GALP, GAP43, GAPDH, GARIN5A, GATA5, GBGT1, GDAP1L1, GDF3, GFM1, GFPT2, GGCT, GGT1, GGTLC2, GJA1,
GLI2, GLI3, GLIPR1L1, GLT1D1, GMPR, GNAI2, GNAI3, GNG11, GNG4, GNPDA1, GOLPH3L, GPAT3, GPC3, GPC4, GPNMB, GPR27, GPR37L1, GPRASP2, GPRC5C, GPRIN2, GPX3, GRB14, GRB7, GRIA3, GRID1,
GRIP2, GSDMD, GSPT2, GSR, GSTP1, H1-3, H2AC11, H2BC1, H2BC9, H4C15, HAP1, HAUS6, HDAC9, HECW1, HELZ2, HEY2, HHIPL1, HIPK1, HIPK2, HLA-A, HLA-B, HLA-C, HLA-DPA1, HLA-DQA1, HLA-DRB1,
HNMT, HOXA10, HOXA11, HOXA13, HOXA7, HOXB1, HOXB13, HOXC11, HOXD11, HOXD13, HPD, HPGD, HPN, HS3ST3A1, HSP90AB1, HSP90B1, HSPB1, HVCN1, HYCC1, IDH3A, IFI16, IFI27L2, IFITM3, IGF2BP2, IGFBP2,
IGFBP3, IGFBP4, IGLON5, IL17RD, IL32, INA, INPP1, IQGAP2, IRF1, IRS1, IRS2, IRX3, ISLR, ITGA9, ITIH5, ITM2A, JARID2, JPH1, JUN, JUND, KAT7, KATNAL1, KAZN, KCNC4, KCND2,
KCNH8, KCNJ12, KCNK1, KCNK15, KCNN1, KCNN3, KCNQ2, KCNS1, KCNS3, KHDC3L, KIAA0930, KIF1C, KIF5C, KIF7, KIFBP, KIRREL1, KITLG, KLF7, KLHDC8B, KLHL4, KRT17, KRT81, KYAT1, L1TD1, LARP6,
LASP1NB, LDB2, LDLR, LEFTY1, LEFTY2, LFNG, LGALS12, LGALS3BP, LGALS7B, LGR6, LHX1, LHX8, LINGO1, LITAF, LMCD1, LOC102724023, LOC102724560, LPAR1, LPGAT1, LRFN5, LRP3, LRP8, LRRC4B, LRRC75B, LRRK1,
LRRN1, LRRN2, LYNX1, LYPD1, LYPD6, MACF1, MAD2L2, MAGEB2, MAGED4, MAGED4B, MAGEH1, MAN1A1, MAP1B, MAP1LC3A, MAP2K4, MAP3K13, MAP3K21, MAP4K2, MAP7D2, MAPK13, MAPKAPK3, MARCKS, MCL1, MDGA1, MDK,
MED13L, MEGF6, MEIS3, METAP1, METAP2, MFAP2, MFSD2A, MGST1, MICA, MID2, MIEN1, MIER1, MIMS2, MLEC, MLF1, MLF2, MLLT11, MLXIP, MMP2, MNS1, MOGAT3, MPP3, MRGPRF, MRPL51, MSGN1,
MSN, MT1A, MT1E, MT1G, MTCH1, MTF2, MUC12, MYO1D, MYO3A, NANOG, NANOGP8, NAP1L2, NAP1L3, NAV3, NCBP3, NCF2, NCS1, NDN, NEFH, NEFL, NEFM, NES, NETO2, NGFR, NHLH2,
NINL, NKX1-2, NLE1, NLGN1, NME4, NODAL, NOTCH3, NPPC, NPTX2, NQO1, NRAS, NRIP3, NRXN3, NSD1, NSUN7, NT5DC2, NTN1, NTPCR, NTS, NUAK1, NUDT11, NXN, OLFM1, OLFML2A, OLIG2,
OPRD1, OSBPL5, OTULINL, OXCT1, P2RY1, PABPC4L, PADI4, PALM, PAPSS2, PARP12, PBX1, PCDH18, PCDHB16, PCDHB5, PCDHGC3, PCNX2, PCOLCE2, PCSK9, PCYT1B, PDE9A, PDHA1, PDLIM1, PDLIM3, PDLIM4, PDPN,
PELP1, PEMT, PGBD5, PGGHG, PGM1, PGRMC2, PHF21B, PHGDH, PHLDA1, PHLDA2, PHLDA3, PI4K2A, PIAS2, PIK3AP1, PIPOX, PITPNA, PLAAT3, PLAAT5, PLAT, PLAU, PLCB4, PLCD1, PLEKHG4B, PLP1, PLSCR4,
PLXNA4, PMEPA1, PODXL, POLE4, POMC, PORCN, POU3F1, POU6F1, PPP1CC, PPP1R12B, PPP1R16B, PPP1R1A, PPP1R1B, PPP1R26, PPP2R2C, PRAP1, PRDM1, PRDM14, PRDX1, PRELID1, PRELID2, PRIMA1, PRKAR2B, PROM1, PRPF40B,
PRPH2, PRRT2, PRRX2, PRSS12, PRSS23, PSMD11, PTGIS, PTGR1, PTGS1, PTH1R, PTK7, PTPMT1, PTPN13, PTPRZ1, PVR, PXDN, PYCARD, RAB37, RAB39B, RAB3B, RAC2, RADIL, RAPGEF3, RAPGEF5, RARRES2,
RAVER2, RBBP4, RBIS, RBM20, RBP1, RBP4, RBP7, RBPMS2, REST, RET, RFC2, RFLNB, RGS4, RHBDD1, RHBDL3, RHOQ, RIBC2, RNASE1, RNASET2, RND3, RNF168, RNGTT, ROBO3, RPF1, RPL11,
RPL13A, RPL15, RPL23, RPL26, RPL35A, RPL41, RPRM, RPS6KA1, RRAGC, RRM2B, RSBN1, RSPH10B2, RTP1, RUBCNL, RUNX1T1, S100A3, SACS, SALL1, SALL2, SBK1, SBSPON, SCAMP5, SCARA5, SCARB1, SCCPDH,
SCG3, SCGB3A2, SCN4A, SDC2, SELENBP1, SEMA3B, SEMA6A, SEMA6C, SERBP1, SERPINB5, SERPINE1, SETD5, SF3A3, SFRP1, SFRP2, SHISAL1, SHMT2, SHPK, SIX1, SLC10A4, SLC16A1, SLC16A2, SLC16A9, SLC18B1, SLC20A1,
SLC25A46, SLC2A3, SLC2A6, SLC35F3, SLC4A1AP, SLC4A3, SLC6A17, SLC6A6, SLC7A1, SLC7A3, SLCO1B1, SLCO4C1, SLFN13, SLITRK4, SMAD3, SMAD5, SMAD6, SMARCA1, SMARCC1, SMIM10L2B, SMIM24, SMIM29, SMOX, SNCAIP, SNCB,
SNN, SNRPN, SOCS4, SORL1, SOST, SOX2, SOX9, SP5, SPAG7, SPAG8, SPANXA2, SPARC, SPEG, SPINK2, SPINK5, SPIRE1, SPOCK1, SPOCK2, SRPK2, SRPX, SRSF12, SSC4D, SSUH2, ST6GALNAC3, STAB1,
STAC2, STAT3, STAT5A, STAT5B, STEAP2, STK17A, STK33, STOM, STOX2, SULF2, SUSD2, SUSD3, SYNGR1, SYT13, SYT14, SYT6, TAC4, TAFA5, TAPBPL, TBC1D23, TBKBP1, TCF7L2, TCOF1, TENM1, TERF1,
TEX15, TFPI2, THY1, TIMP1, TLL2, TLR3, TMEM108, TMEM120B, TMEM229B, TMEM232, TMEM42, TMEM47, TMEM51, TMEM59L, TMEM98, TMSB15B, TMTC1, TNFRSF10A, TNNC2, TNRC6C, TOMM7, TOX2, TOX3, TP53I11, TP53TG3F,
TPI1, TPST2, TRABD2B, TRAF4, TRAF5, TRDN, TREML1, TRH, TRIB2, TRIM25, TRIM44, TRIM71, TRNP1, TRO, TRPV4, TSC22D3, TSPAN11, TSPAN17, TSPAN18, TSPAN33, TSPO, TSTD1, TTC4, TUB, TUBA1A,
TUBB2A, TUBG2, TXLNG, UBASH3B, UBE2V1, UBTD1, UCHL1, UCP2, UGT3A2, UNC13A, UNC5B, UNC5D, UPP1, USP44, USP51, UST, UTF1, UTP11, VCAN, VEGFB, VENTX, VRTN, VSIG10, VSIG10L, VSNL1,
WARS1, WDR55, WFIKKN2, WIPF3, WIPI2, WNK3, WNT5B, WSB1, WSCD1, ZBTB8B, ZC3HAV1, ZFP82, ZIC2, ZIC3, ZIC5, ZIK1, ZMAT3, ZMYND8, ZNF121, ZNF134, ZNF135, ZNF136, ZNF154, ZNF175, ZNF197,
ZNF208, ZNF22, ZNF257, ZNF334, ZNF35, ZNF354C, ZNF404, ZNF418, ZNF423, ZNF462, ZNF483, ZNF492, ZNF502, ZNF512, ZNF518B, ZNF550, ZNF569, ZNF585B, ZNF605, ZNF608, ZNF618, ZNF649, ZNF667, ZNF682, ZNF711,
ZNF732, ZNF827, ZNF98, ZRSR2

Down-regulated or lower (1344):
MPC1, SCAF11, GRB2, PRXL2C, TDRP, RAB3GAP2, ELOVL6, MARCHF6, SPCS3, SCAPER, APOL4, ICMT, UQCRQ, ZNF860, FAM76B, LYPD2, RPP14, SLC7A4, FOXG1, HBG1, ALDH5A1, ASXL1, NUBP2, ODAM, MYO7A,
CARHSP1, SP8, ROMO1, MBNL3, HJURP, TSACC, RPS19, FIGN, C18orf32, HACD2, MTIF3, SPART, ADAM8, PLA2G4C, PPARG, PRSS16, BTG1, TWF1, GDE1, CDKN2A, SMIM19, MICALL1, RAB14, PPP1R36, CAPN6,
HEATR5A, ZBTB35, SRSF8, C8orf33, DPH7, C8orf82, LIN54, NAA35, CLPTM1L, ILF2, WNT7B, YWHAH, TMEM62, NEURL1, UQCC5, CFAP68, SNX18, FCGR1A, AEBP2, ANXA2, NDUFB4, CTSV, TPM1, SHOX2, FTH1,
DNPH1, POPDC3, NDC80, TMA7, LGALS16, ARHGAP8, TMEM18, TCF25, FRS2, RNASEH1, PSMD5, PDIA3, PAGE4, MUC15, ABHD5, PLEKHF1, SET, GPR157, TRHDE, ARPC5, ACAD9, FBXO25, NPIPA3, RTKN2, RAB22A,
WDR45, LRRC58, SPOP, AKAP11, DUT, CYRIA, RXRA, SLC66A2, DOCK9, PPA2, TET3, SFTPA2, SLX1B, YTHDF2, GPR37, LMBRD1, SHISA5, TCFL5, NAA50, KHDC1L, FAF1, FAM110A, NDUFA6, OLR1, C2CD2,
CWC15, H2BC15, SH3GL3, PPP1R3D, GCSH, RAB11FIP1, TMPRSS2, TPM3, ISY1-RAB43, WWC3, MYL11, LEPROT, DIS3, ANKHD1-EIF4EBP3, PPP2R3B, SERINC1, NBPF10, ANKRD49, SLC40A1, MOB3B, ID2, RASSF8, FAM8A1, MCTP2, RUNX1,
SATB1, ARHGAP28, ADI1, SVIP, SEPTIN7, PCM1, RER1, TCF7L2, NOP14, BAD, PRKCSH, OSTF1, TMPRSS4, MAL2, CHRM5, CSAG3, COG6, GALT, LHFPL6, SH3TC1, SLC33A2, PTGES, PIEZO1, UBE2E1, SOCS6,
SGPP1, ZFP91, LCORL, PPP1R10, DBI, EIF1AY, CEP57L1, MTRF1L, CDC42EP3, IDH2, CCDC59, SLC25A37, PON2, PHYHD1, ARPIN-AP3S2, DNAJC6, CSAG1, VGLL1, UBL3, C6orf132, REEP5, FSTL3, TTC12, MOGS, NPFFR2,
SRSF5, ALPG, FAM89A, LAD1, ATP5F1D, NT5C2, CNOT2, UBE2Q2, FLVCR2, DUS4L-BCAP29, MRPL44, SLC27A6, C6orf89, RTN4, ING3, ANAPC13, ATP1B3, FHL2, RIN3, TCEAL1, NOP9, RWDD2B, NBPF8, SLC25A1, PTK2,
RPS4Y1, TOR1AIP2, HERPUD1, THEM6, BIN2, VPS37B, PIK3CB, ESD, AMOTL2, PTGDS, MTUS1, ADAMTS3, SLC16A3, HLCS, HPS1, FANCE, BRICD5, FBXO5, C8G, RBBP8NL, PRPF38B, OSBPL10, PCNT, MYH9, COMMD6,
TNXB, SLC6A15, APLP2, TRMT6, ZFY, UBL4A, RNF217, GNB4, GOLGB1, SUB1, LCNL1, UCHL3, CITED4, OSBPL11, FAM234A, CYB5R2, DROSHA, TMEM139, ACTR6, WDFY2, SIGMAR1, ARPC1B, PDSS2, EXOSC8, GULP1,
HOOK2, ZNF512B, ACER3, MAP4K5, POLR2F, DNAJC5, CENPP, TSPAN14, PIGM, RIOX2, DSC3, CTNNAL1, ATP2B4, VAPA, SCD, RELL1, NOL8, STC2, FBXO9, SACK1H, EFHD2, UBE2H, TPT1, RPL22, PTER,
LRRC63, ASAP1, MDM2, BHLHE41, RPGRIP1, ATP2C2, MACROH2A1, ATG10, TRIO, RFK, NXPH3, DDX3Y, ERC2, USP9Y, ADAM9, PPIL2, ATMIN, MRPS31, JTB, MORN3, NDFIP2, TMEM31, CSF1R, PHACTR2, MRFAP1,
SUGT1, ANKRD31, B3GNT2, DAB2, SERPINB1, PGF, CDC16, ATG12, TANC2, LEP, TMX3, RAP1GDS1, PHPT1, NDUFS6, UQCR11, ATP5F1E, KRIT1, INAVA, ERVW-1, DICER1, SLC39A4, NPRL3, UQCC2, SFXN4, TIMM10,
SLC35F5, METRNL, ADGRG1, AGA, GAB2, GPR78, CMTM4, RAPGEF1, CHURC1, MCTS1, TMEM245, CCT2, TCEAL9, PNPLA8, MPP7, APRT, DIAPH3, PTPN18, MTHFD1L, CDKN2C, HOMEZ, VWA1, PCF11, FSAF1, AHNAK,
CANX, NADK2, ECHDC1, PLA2G12B, PRC1, CCNE1, DNAJC13, COL12A1, ENPEP, PRSS8, EIF5, PROSER1, COMMD3-BMI1, NR6A1, TFF1, RRP7A, MAU2, CEP78, GTSE1, PDPK1, SP6, ITPRIPL2, CASP14, SLC44A2, ACTR3,
POLE3, POLR2L, DHRS12, GATA2, TRPM1, IRAK1, GPX4, UBALD2, ZC3H15, ISX, ADAMTSL4, CTNND1, RPS21, KMT5A, RAP1B, TULP2, DPF3, SPTLC1, COX7C, HRNR, CCND3, NDUFA5, ZNRF1, MARCHF7, CHTOP,
FBXW5, NLRP2B, ANKEF1, WDR76, MED12L, PMEL, SLCO4A1, NDUFS1, ABHD17A, APEH, IL6ST, MON2, DLC1, CXorf65, EGFR, KANK4, GBP2, ADIPOR2, TMEM223, PFKL, GOPC, KDSR, MFAP5, ALAD, VPS72,
LYRM2, OAZ1, NSFL1C, GXYLT1, MAN1B1, TBC1D20, SLC25A36, RNF128, AMOTL1, RPL14, TMEM102, BRD9, EIF2S2, CHD7, DPM3, SULT1A1, NAGK, RBM26, CTSZ, DSPP, UMPS, GTF3A, P3R3URF-PIK3R3, C2orf72, STX7,
ZNHIT2, GGTA1, MMP19, AK2, RNASEL, CD55, GJA5, ACY1, LRP2, EFR3A, PAWR, VGLL3, UXT, BRME1, FAM78A, TUT7, SLC39A8, RIPK1, OBI1, ACKR2, NT5DC1, KLHL23, CNOT7, ZDHHC24, CCNT1,
HTATIP2, FNDC10, HSD17B4, LY6G6C, MRPS34, SLC49A4, TMEM54, SLC29A2, TAOK3, DTX4, FERMT1, FAM120AOS, EMP2, EGFL8, LAMC1, BEX4, NR2F1, CEP126, UTY, TFDP2, FYB2, XAGE2, TTC7B, PRKAR1A, H2BC4,
CRYBA2, PKP3, FBXL16, JDP2, HEPHL1, PPME1, COL6A3, TMEM185B, ARV1, PGCKA1, KRR1, ARHGAP10, ZNF800, KRCC1, TSEN34, PLIN4, AFTPH, RNF149, CHMP1B, MYOF, SNU13, DCBLD1, SNRNP25, AFAP1L1, BAG1,
MAN1A2, NR1H3, RNF103-CHMP3, PRR3, GRAMD2A, KANTR, FAABTP, ETS2, LGALS12, XYLB, MECR, NDUFV3, RUMY2, NUP107, IRX2, VDAC3, SMDT1, CKAP2, ADAP2, BASP1, SNX6, DSTN, MGLL, LNPK, NMRAL1,
PRR5, GGPS1, OLFML1, B3GALT6, HSF2BP, GASK1B, RAB40B, C5orf22, CAB39L, OGFOD3, ZNF367, ZC3H13, TEAD4, STC1, FUT8, ZNF761, KRT19, PWWP3B, SLC6A19, CCDC125, PSD4, ZDHHC14, SUN2, URB1, RPL37,
EXOC3, KDM5D, NUP155, KLF6, ZBTB7A, TRPM2, VEGFA, TACC1, MGAT4A, NDUFAF8, RAB25, TKFC, TFAP2A, FEZ2, TMEM191C, GATA6, STARD10, CKLF, PXMP4, FZD6, FAM174C, TSHZ1, SLC28A3, GSTCD, MRPS33,
FNIP2, CCBE1, SLC7A2, TRIM27, EPAS1, TMBIM4, TOGARAM1, NME6, TMEM9B, PYCR1, SPDL1, DAG1, MTX1, MEIG1, NNT, HIF1A, THSD7A, TRERF1, PITX1, RAD21, FAM178B, AGPAT5, COMTD1, ERBB3, DLX4,
CMTM8, NRIP1, SEPTIN14, CORO2A, TAF12, SH3GL1, VPS35, MON1B, IMPACT, FAM120A, FBXL3, RBM47, GM2A, C10orf71, ANKUB1, GTF2F2, BRCA2, C14orf180, LIMA1, FYB1, MED12, LRRC61, MFSD6, H3-3B, STXBP1,
LY6D, SYNE2, POTEI, CEP85, MISP3, DNMT3L, RBMS1, PCSK6, GPR180, NBPF1, PAQR8, DLX3, MIDEAS, SLC30A9, NFE2L2, SLC25A21, CIMIP2A, RNPEPL1, PGK1, RPL15, GALNT11, DEK, MAGED1, FDX1, CNRIP1,
PET100, OR8A1, CLIP1, NCOA1, SPPL2A, RFC3, RAI14, DEPDC1, UNC93A, PLXNA3, EVL, COPS6, FOXRED2, DYNLL2, SELENOH, S100P, PNPO, ATP6AP1, NBEAL1, RHOU, CNOT11, PGGT1B, RABL6, FZR1, HOOK3,
EPB41L3, ATP6V1A, CYRIB, TOR1AIP1, PTGR3, MAGEA3, IMPA2, MYH10, B4GALT1, STEAP4, TNIK, POLK, NHLRC3, STEAP1, SQLE, THOP1, CUL5, PTK2B, SPACA9, LIN28B, B3GALT9, ST3GAL6, LRATD1, ATAD2, SNAP29,
IQGAP1, DYRK1A, FZD5, RAB3IP, BCL9L, GLIS3, ZMYND11, PSMD7, ODR4, SRD5A3, PIKFYVE, CA12, CDV3, USF3, MXRA7, KRT23, TTC9, NCAPH, CORO1B, MRPL35, MESD, AGAP2, BIRC2, ZHX1, RBM3,
TMED10, CAPN2, HDGF, TIPIN, EDNRB, WBP4, PDE4DIP, DVL1, BORCS7, LY6L, ARHGAP18, LMAN1, COLEC12, PIGU, ATP6V1C2, KRT24, LY6E, ANKH, AURKA, SNUPN, TSLIG3B, AP5B1, TMCO1, HDDC2, HMMR,
CEBPA, GALNT1, AFDN, WNT10A, RTF2, TBC1D4, TTC7A, MYD88, KIF20B, FREM2, SERTAD4, MAGEA12, GREB1L, CIDEB, INIP, DLAT, ASCL2, RABL3, SLC25A13, BAZ1A, RDX, E2F2, CTTNBP2, ASF1A, FBRS,
DSG2, GATA3, H2AC21, GUCY1A2, ACTL6A, EIF4E, SMARCA2, NT5C3A, LMO4, MRPL20, PHKB, PPM1L, FAM13A, CSNK1D, CFAP73, MARCHF9, HLA-DRB3, GNS, ZNF436, SNX14, MAN2A1, NUDT8, PSMG1, C1orf21, PFKP,
PRRG4, TACR1, JAG2, KBTBD3, CHD4, AGAP1, CTSF, CILK1, WNT11, CPM, NFRKB, NOP56, CXorf49B, LMBRD2, PLGLB1, SMAGP, GUK1, NFKB1, UBXN1, ARL6IP1, NHERF1, PAIP1, NR2F2, RAB2A, NBPF20,
RAB11FIP4, SLC25A15, CNOT6L, NDUFAF3, DUS4L, NUCB2, INTS6, LYN, RASSF2, CHCHD7, YDJC, VPS29, EFNA1, TINCR, PAPOLA, HTATSF1, ELF4, MDH2, ANKHD1, CDH18, SSR4, ROPN1, RPS20, MUC1, CUL4B,
TMC5, TGOLN2, UBE2D3, PRG2, SOX12, F11R, NUDT18, PPP2R5A, TBX2, RNASEH2C, ITGB4, DNAAF11, PIP4P1, GLYAT, MED17, ASPM, SLC22A11, FAM111B, CLASP2, RABGAP1, YAP1, MRPS10, MKI67, CRYAB, UFM1,
VLDLR, SCUBE3, NBPF14, GCC1, EBAG9, MUSK, HIC2, ATP6V1B2, VMA21, TMEM80, NPM1, RASGRF1, CCNO, HMOX2, NLRP4, MORC4, TPD52L1, SUCLG2, OR5H1, SLC12A3, CPZ, CHML, UBA2, LAMA1, PPCS,
SEPTIN11, TRIM4, ANXA11, APOBR, ZFP36L1, TINF2, TPGS2, HMBS, QNG1, CMBL, DDTL, SUSD1, TET2, ATG7, AIG1, MYCBP2, MCAT, PURA, ANKRD6, PUS7L, CDH5, GALNT3, TAF2, SRC, SMAP1,
PIP5K1C, CTSH, TOPBP1, DDX10, LIFR, RNASEH2B, NUDT22, CCNB1, CHEK2, TMEM164, EVI5L, SRPRB, BRCC3, SLC35E3, USP15, ARHGAP11A, JUP, MRFAP1L1, GABRR1, ITGA6, HS3ST3B1, ZBTB10, ATP6V0E1, PTGR2, XPNPEP3,
COX20, HAVCR1, MRPL11, SLC20A2, EPS8, CDCA7, CYP19A1, TRAPPC10, MPZL1, KCNH5, UBE2L3, PPP3CA, METTL21A, TOM1, YEATS4, CEP350, ZNF704, MXD3, WWC1, SLC12A9, MYO5B, HGSNAT, SLU7, OSTM1, CHMP4B,
SKA2, DCXR, BCL2, OTULIN, SYDE2, EME2, TCAF1, NUFIP1, EZH2, TRAPPC5, VPS36, RNF13, TIMM8B, COL4A2, CYP2C18, DCAF6, CNDP2, DENND1A, CDIPT, MTMR2, YTHDF1, ITSN1, UFL1, PHLDB2, TLK1,
SPATS2L, SPMIP8, CDC25B, TAF1D, BZW1, FBXO4, GSK3B, SERF2, SH3BP5, CYB5R3, BKGD, MSX2, AASDHPPT, SPRYD7, PEBP1, HOXC6, FAM241A, ITGB5, TLE5, COLEC11, SEC62, CHGA, SERPINB9, PLB1, GPD2,
RRM2, SLC25A23, POMP, TMEM181, CD151, IQSEC1, STAT6, PKIB, COL21A1, NKAPD1, MCM6, NPNT, CRTC3, TRIM13, CHCHD10, ANO6, EHBP1, DHFR, CENPF, TUBB4B, CYBC1, CFAP97, TEAD1, PICALM, PARVA,
MTMR1, SORD, NCAPG, TPX2, ERAP1, TGFBR2, ALG11, LTB4R2, ALKBH2, TBC1D5, RPS27A, RXYLT1, TFEB, SLC38A10, CEP57, PLXNA2, COX5B, MTMR6, HTRA4, TSC22D1, FOSL2, PSME3IP1, CCDC14, SUN3, ATP5MJ,
TSPAN4, PCLAF, STT3B, SLC38A1, MCUB, TMOD3, TSPAN5, PDE12, HOMER1, REEP1, PRPF19, CLIC3, PEG3, USP47, COG3, KHNYN, SLC25A38, ACTR2, DLX6, NAP1L1, AGGF1, DIP2A, TSPAN8, ALPK3, CSAG2,
ANP32A, SLAIN1, NKD2, ARK2C, VNN2, CFL2, HPCA, CREBL2, NPEPPS, ZNF362, MTG2, CALM1, GPAT4, RAB6A, APOD, MSL2, ALG8, CD320, SNRPB2, UPK2, UBE2J1, CAND1, RASGRP2, B2M, RAD23B,
SAPCD2, CLDN6, PHF20L1, MGMT, C1GALT1C1, PPP1R12A, SORBS2, IRX4, HDAC2, G2E3, TRADD, LTBP1, LRRFIP1, SH3GLB2, FRRS1, E2F1, MACROD2, CENPE, DYNLT3, TNKS2, ARL6IP5, HMGB2, RAB33B, GLB1, CENPL,
HSD17B11, SLC1A5, TIMMDC1, BATF, PDGFRL, NBDY, LPCAT2, MBNL1, IL36RN, KCTD20, PEX26, ZNF148, FXYD4, SGO2, GSE1, ARID3A, BOLA2-SMG1P6, SLC12A2, QKI, ZNF292, AK7, N4BP2L2, MED4, HMGB1, PLEK2,
KAT14, TIMP2, FUCA2, ZNF69, PIK3R3, CDKN1B, CHMP2B, GCM1, VRK2, NPC2, KPNA2, WDR64, CISD2, SNX5, VSIG2, CCDC82, SH3KBP1, HEY1, SNX9, LAMA5, LAMP2, PDS5B, DLX5, ERO1A, ARHGEF17,
IQCB1, CEP63, ASMT, TENM3, CMTM6, KIAA1217, PGP, LRP6, TMEM106C, DNAI1, ALG5, YAF2, CENPB, AMOT, EEA1, AAK1, LLPH, PSPC1, MRPS21, INSL4, TCEAL4, ISM2, WLS, RAD51C, AIF1L,
ATF6, VPS4B, CBX4, PET117, SLC38A6, TLR5, EEF1B2, MRPS5, NSD3, GNAQ, CDK19, DNPEP, SMIM14, CRYBG2, TMEM38B, L3MBTL2, EXOC3L2, DLEC1, ATP11C, LAMB1, STRN, PPP1CB, CUL4A, C19orf12, TBL2,
SDHA, DHX34, MBLAC2, MAPK3, TINAGL1, PKP4, KCTD12, MMAB, ALG9, HSPH1, OSR2, LRPAP1, ST3GAL1, TRABD2A, COA5, DIRAS3, ATP6V1B1, ITGA5, CD47, ZNF280A, DUSP13A, CNTNAP2, SLC39A11, GLE1, NOSTRIN,
ROBO1, DPEP2, DNASE1L1, TOX4, ARHGAP27, PTN, MMUT, PPP1R3B, PLEKHA6, CLMP, C9orf40, CRACDL, FOLR2, KIF2A, TEF, MTRF1, ANP32B, CLDN4, RPL21
